# CPC006 NCIH2073 6H-vorinostat-10.0

Organism: Homo sapiens
Source: Enrichr library LINCS L1000 Chem Pert
Set type: genes differentially expressed after treatment with a drug or compound
Resource: https://clue.io/

Up-regulated or higher (109):
AAK1, ACKR4, ACLY, ACOT9, ADCY1, ADGRV1, AHCYL2, AKR1C2, ALAS1, ALG8, AMZ2, AOX1, APBA1, APBB2, APIP, ARFIP2, ARHGAP28, ATN1, ATP2C2, ATP6V1D, BAX, BMP15, BNIP3, C11orf71, C1orf35,
CA12, CA5BP1, CACNA1D, CALCRL, CAP2, CCDC144A, CCKBR, CCNA1, CCNA2, CD164, CDK10, CDK16, CDKN2A, CEP72, CLEC16A, COL18A1, COL1A1, COPS8, CPN2, CPNE6, CRH, DBH, DDX42, DGCR8, DHRS12,
DNAH3, DNASE1L3, DNMT3L, DNTTIP2, DR1, DSG2, DST, DUSP1, EIF2D, EIF4B, GADD45A, GAPDH, GHR, GNAI2, GOLGA1, GRIP2, GSTZ1, GTF2H3, H2AX, HCG4B, HERC6, HMOX2, HSP90AA1, HTR5A, ITPK1,
KRT31, MAP3K4, MCOLN1, MELK, MPIG6B, MTERF3, NFIB, NOLC1, OGDH, ORC1, P4HTM, PAGR1, PBX1, PIK3R3, PLS1, PMAIP1, PMEPA1, PPIG, PRCP, PTPRF, RAB27A, RARB, RASA1, RETREG2, SDHAF3,
STK10, STX1A, TAF7L, TAF9B, TCF20, TEDC2, VCAM1, VWA7, ZNF91

Down-regulated or lower (97):
- AASDHPPT (aminoadipate-semialdehyde dehydrogenase-phosphopantetheinyl transferase)
- ACTR2 (actin related protein 2)
- ACTR5 (actin related protein 5)
- ACVR1 (activin A receptor type 1)
- ADAMTS9 (ADAM metallopeptidase with thrombospondin type 1 motif 9)
- AIMP2 (aminoacyl tRNA synthetase complex interacting multifunctional protein 2)
- AKR1A1 (aldo-keto reductase family 1 member A1)
- ANK1 (ankyrin 1)
- APC2 (APC regulator of Wnt signaling pathway 2)
- ARAP2 (ArfGAP with RhoGAP domain, ankyrin repeat and PH domain 2)
- ARHGAP25 (Rho GTPase activating protein 25)
- ARID5B (AT-rich interaction domain 5B)
- ARL2BP (ARF like GTPase 2 binding protein)
- ASPN (asporin)
- ATP6V1C1 (ATPase H+ transporting V1 subunit C1)
- AUP1 (AUP1 lipid droplet regulating VLDL assembly factor)
- B3GALT1 (beta-1,3-galactosyltransferase 1)
- BAHCC1 (BAH domain and coiled-coil containing 1)
- BBIP1 (BBSome interacting protein 1)
- BCR (BCR activator of RhoGEF and GTPase)
- BHLHE40 (basic helix-loop-helix family member e40)
- BNC2 (basonuclin zinc finger protein 2)
- BTBD3 (BTB domain containing 3)
- BTG3 (BTG anti-proliferation factor 3)
- C11ORF48
- CALY (calcyon neuron specific vesicular protein)
- CASKIN2 (CASK interacting protein 2)
- CCDC81 (coiled-coil domain containing 81)
- CCL5 (C-C motif chemokine ligand 5)
- CD40 (CD40 molecule)
- CDKN1C (cyclin dependent kinase inhibitor 1C)
- CEP76 (centrosomal protein 76)
- CERS4 (ceramide synthase 4)
- CFLAR (CASP8 and FADD like apoptosis regulator)
- CHD3 (chromodomain helicase DNA binding protein 3)
- CMKLR1 (chemerin chemokine-like receptor 1)
- COMT (catechol-O-methyltransferase)
- CPD (carboxypeptidase D)
- CRB1 (crumbs cell polarity complex component 1)
- CTRL (chymotrypsin like)
- DAXX (death domain associated protein)
- DDX28 (DEAD-box helicase 28)
- DDX3X (DEAD-box helicase 3 X-linked)
- DGCR6L (DiGeorge syndrome critical region gene 6 like)
- DMAC2L (distal membrane arm assembly component 2 like)
- DNAJC4 (DnaJ heat shock protein family (Hsp40) member C4)
- DOCK6 (dedicator of cytokinesis 6)
- DSP (desmoplakin)
- EIF4A1 (eukaryotic translation initiation factor 4A1)
- ELK4 (ETS transcription factor ELK4)
- EPHA3 (EPH receptor A3)
- ERAP1 (endoplasmic reticulum aminopeptidase 1)
- ERLIN1 (ER lipid raft associated 1)
- FBXO11 (F-box protein 11)
- FDFT1 (farnesyl-diphosphate farnesyltransferase 1)
- GABRR2 (gamma-aminobutyric acid type A receptor subunit rho2)
- GAPDH (glyceraldehyde-3-phosphate dehydrogenase)
- GHITM (growth hormone inducible transmembrane protein)
- GML (glycosylphosphatidylinositol anchored molecule like)
- GPR137 (G protein-coupled receptor 137)
- GYS1 (glycogen synthase 1)
- H3C8 (H3 clustered histone 8)
- HFE (homeostatic iron regulator)
- HS3ST3A1 (heparan sulfate-glucosamine 3-sulfotransferase 3A1)
- IFNGR1 (interferon gamma receptor 1)
- IGF2R (insulin like growth factor 2 receptor)
- IL15 (interleukin 15)
- ITFG2 (integrin alpha FG-GAP repeat containing 2)
- JMJD6 (jumonji domain containing 6, arginine demethylase and lysine hydroxylase)
- KCNK15 (potassium two pore domain channel subfamily K member 15)
- KDELR2 (KDEL endoplasmic reticulum protein retention receptor 2)
- KRT5 (keratin 5)
- LHCGR (luteinizing hormone/choriogonadotropin receptor)
- METRN (meteorin, glial cell differentiation regulator)
- MPP3 (MAGUK p55 scaffold protein 3)
- NOC2L (NOC2 like nucleolar associated transcriptional repressor)
- NOSIP (nitric oxide synthase interacting protein)
- NRTN (neurturin)
- NUSAP1 (nucleolar and spindle associated protein 1)
- PGRMC1 (progesterone receptor membrane component 1)
- PPP1R7 (protein phosphatase 1 regulatory subunit 7)
- PRR15L (proline rich 15 like)
- PTMA (prothymosin alpha)
- PTPRF (protein tyrosine phosphatase receptor type F)
- RAB3GAP1 (RAB3 GTPase activating protein catalytic subunit 1)
- RAC2 (Rac family small GTPase 2)
- RAP1GAP (RAP1 GTPase activating protein)
- RFX5 (regulatory factor X5)
- RPAP1 (RNA polymerase II associated protein 1)
- SH3BP5 (SH3 domain binding protein 5)
- SKIC2 (SKI2 subunit of superkiller complex)
- SLF2 (SMC5/6 complex localization factor 2)
- TMEM258 (transmembrane protein 258)
- TMPRSS3 (transmembrane serine protease 3)
- TSPAN3 (tetraspanin 3)
- USP14 (ubiquitin specific peptidase 14)
- XBP1 (X-box binding protein 1)
